Set: CRCGN017_MCF10A.WT.HP_24H:K08
Species: Homo sapiens
Database: Harmonizome dataset Carcinogenome Chemical Perturbation Carcinogenicity Signatures
Description: trichostatin-a 3.33 um perturbation at 24 h in MCF10A.WT.HP (Carcinogenome)
Set type: small molecule perturbation
Association: gene-small molecule perturbation associations by differential expression of gene following small molecule perturbation
Measurement: gene expression by L1000 assay

Increased expression (1000):
PRAF2, RAP1GAP, PLA2G15, DNM1, SKIC2, MCOLN1, HMOX1, WFS1, ST3GAL5, ALDOC, GAA, INSIG1, FOXO4, STAT3, PTPN1, STXBP1, NOSIP, TCFL5, CDKN1C, PHKG2, NUCB2, OCEL1, TBC1D10C, FGFR4, KCTD5,
KLHL21, CASP9, GET1, GNAI2, SYNGR3, ASMTL, RBBP5, VPS8, ABCF3, STX1A, CDPF1, HABP4, HDAC5, PIK3R3, ABHD6, NPC1, ABCA7, CEMIP2, YIPF1, GMCL1, IGFBP3, ANO10, PDE6D, GNG7, GABARAPL2,
GOLGA7, RMC1, RAB3A, ID2, UBE4A, IDUA, CARMIL1, RAB4B, FCHO1, TIMP2, SPAG4, TRIM62, WDR19, ABCG1, CCDC92, ENAH, IGF2R, SETD3, SPSB3, HECTD3, KLHL26, TUBB4A, ASB6, WIPI1, LRPAP1,
STX5, SDF2, DNAJB1, ADGRL1, SSBP2, NFS1, ATG2A, TBPL1, TTLL1, DFFA, PGPEP1, NME7, TMEM50A, BBLN, CDK5, MAST3, SLC8B1, GDI1, SLC2A6, ROGDI, CYB5R3, HMG20B, TUBB2B, PLD3, VAT1,
PIK3R4, AKR7A2, XAB2, MOSPD3, RING1, NQO2, ATG4B, NDRG3, DYRK3, POLG2, PPARG, TUBG2, VPS11, DHRS2, TESK2, CLBA1, GCC1, FIG4, DHX40, MAPK3, CTSA, STAT1, ZDHHC14, RSU1, TM7SF2,
KIF3B, RRAGC, COMP, CCDC28A, FYN, AAMDC, FDXR, DNAJB2, PGAP6, MAP1LC3B, OSBPL9, HADHB, CLEC16A, KCTD13, ABHD8, POLD4, SMARCD3, CATSPER2, ASAP3, PIP5K1C, CYB5R1, LDHC, ALAS1, WHRN, MFAP1,
LZTR1, CENPT, LCMT1, NME5, DHX16, COG2, CALCOCO2, DDX24, SENP2, RTF2, SMYD3, SLC22A17, CMTR1, EXOC2, MAP3K3, DCUN1D4, FAM117A, MNAT1, FOS, MAOB, TKTL1, WDR7, HLTF, STIMATE, SQSTM1,
PRSS23, GNB5, MARK4, APLP1, CANT1, MALT1, SNAP29, BNIP3L, BBS4, LGMN, CRLF1, GPATCH8, WIF1, PBXIP1, UAP1L1, FBXO2, ACAD10, IFI6, PPP2R5B, SNTA1, RRAGA, APBB3, ERI3, P3H1, SNIP1,
TP53BP1, IFT81, TK2, MLF1, RRAS, UGGT2, CCNA1, LIN37, PEPD, NDRG4, ZNRD2, GOLGB1, KIF2C, TECPR2, SEPHS2, DCUN1D2, CCS, USP8, RABL3, CDR2L, RTN2, VKORC1, UBXN7, SERINC1, EPHX1,
CTR9, NXPH4, PDK2, EPB41L2, LIN7B, ARL3, LSM14B, HTRA2, UBTD1, RAD17, SNX11, RUNX3, SIX1, GCDH, MAN2B1, SMPD1, TSPYL2, VAMP7, YJU2B, WIPF2, RAB26, SIPA1, AHCYL1, TUSC2, NRDC,
USP20, MEGF8, GALNT10, MPV17L-BMERB1, CSRNP2, STUB1, HINFP, SMARCA1, GLO1, CALCOCO1, PHF1, ITM2C, LMF1, MKS1, KIF5C, TBC1D17, RASL11B, SLC26A6, FAH, TRAFD1, ARFIP2, ARHGEF18, PPFIA3, SERPINI1, ANAPC2,
CEP131, KLHDC10, SLC38A12, CALU, ATP6V0B, DZANK1, FXYD7, PWWP3A, METRN, PIGT, TMUB2, B3GAT3, JUND, FAM131A, TRIM23, MARCHF2, RUSF1, KIAA0513, CYB5R5, SH3BP5, MSH5, SIN3B, DALRD3, WHR1, AGBL5,
FTL, PIK3C3, KYAT1, RUBCN, NECAP2, CBX4, TMEM59, RBKS, WDTC1, SRP14, AKTIP, MAN2B2, CHKA, SLC17A7, FAM50A, UBE2L6, CIB2, HERC1, PJA2, ATP1B2, VPS35, TMEM59L, ARFGAP3, IZUMO4, RNF5,
SPG11, RER1, TNFSF9, MKLN1, PORCN, DHCR7, RNFT2, PPP4C, OTUD3, DOK1, ZMAT5, PLAAT3, SIPA1L1, SLC25A44, CLIP2, CRK, DNAL4, INHA, KDM5A, MXD4, TTLL3, CRELD1, HIF1AN, VIPAS39, ZCWPW1,
NSF, CDK5RAP3, UNKL, CACTIN, ADRA2C, KTN1, MICA, CERK, PZP, IRF2BP1, NIT1, BAHD1, OLFM1, NFKBIL1, ZCCHC24, ACTR5, TMEM127, OGFOD2, CTSF, HEBP1, SIK2, H2BC21, BCORL1, PIERCE1, AGPAT1,
HCFC1R1, ISG15, GPR137B, OTUB2, ATF3, RNASE7, PTOV1, DCAF10, RNF114, DXO, TBC1D19, ACAD8, YIPF3, SLC30A9, CLTCL1, MTCH1, CHMP5, SNAI1, IFT27, MYL9, WDR45B, TPST2, TMEM184B, TERF2IP, PCYOX1L,
SPINK2, KCTD17, TEX2, KCTD2, ZBTB48, HDAC3, RNF40, HSDL2, PSMD2, NIPSNAP1, ZKSCAN5, SEMA4F, SLC25A4, DKKL1, ATP6V1D, ARMCX3, ACLY, CDIPT, PACS2, BMPR2, NELFE, SYP, SEPTIN6, HSPA1B, TCTN1,
INSIG2, ATP6V1E1, RTN3, WWC3, SGSM3, CAP1, DMAP1, UBR7, ZER1, TMEM53, CKB, COX7A2L, APBB1, VSIG2, SDC3, SLC35E1, SAP130, INTS11, PMS2, UBN1, GLRX, GSTM4, CIRBP, DNAJC4, TSC2,
PI4KA, MMP1, EGFL7, ATG101, CHGA, JARID2, PSEN2, HIP1R, COG4, GAL3ST4, EXTL2, NISCH, HMGCL, MRAS, MOAP1, MFN1, TMEM132A, SPCS1, YPEL5, KHDC4, LOC124900388, SHARPIN, PNPLA2, SH3GLB2, CYP21A2,
XYLT1, ERCC2, ATP7B, CDK11A, UNC5B, USP33, AARS1, COX7A1, RNF123, TSNAXIP1, RNF34, SERPINE1, PCMT1, DIABLO, SF3B5, MYLK, WIPI2, RNF11, AGO1, NEK11, DRC9, CRYZL1, HSD17B8, TMCO1, PLEKHO2,
MEF2C, SIRT2, TAF11, MARF1, FAM168A, GTF2B, PFKFB4, PAIP2B, GALNS, NOCT, SHC2, TTBK2, FAM8A1, BCAS4, TZMP1, SPAG9, RRAGD, SEC22B, TOM1, AKIRIN1, MIDEAS, ATP6AP2, ASTN2, EPPK1, CITED2,
SCAMP4, APH1B, PCYOX1, CHMP1B, MFAP2, GNAZ, PRPF4, SIRT3, GPX4, LAMC3, SH2B1, MPC1, POM121, COPB2, NCALD, ZNF277, CLPTM1, SLC6A16, EXOC3, ALDH6A1, TRIM37, PFKFB3, COMMD9, SSBP3, DMPK,
YIPF5, PIGQ, INSR, KLHL27, OPLAH, PLPPR2, SYN1, OSBP, PINK1, STX2, CYP26B1, FER, PKD1, RABAC1, MAGEB2, KPTN, SLCO1C1, BBS1, ZKSCAN1, TOR1B, HSPA1A, ALAD, AKR7A3, FAM50B, ZFAND3,
NEFH, CUEDC1, MTMR14, DAPK3, CYP17A1, SEMA3A, TRAPPC6A, NUDT2, ATXN2, HPS5, CBX7, EMC3, ATP1A3, DNAH3, PREPL, STX7, KANK3, MUL1, CEP104, CLTC, POP5, WASHC5, CHUK, FAT1, SNED1,
ALPG, WRAP73, CPT2, STUM, PRUNE1, CSNK1G2, TMCO6, RABGEF1, ZNF76, CDK2AP2, MUTYH, ARL8B, GPC1, TRIM36, SSR3, EPB41L1, CLDN9, BICRA, KIF3C, RBM4B, BBS9, ATF6, RAB6B, TTC3, BAG6,
ABCB9, FDFT1, SYT17, PSENEN, SMIM29, HPCAL4, VPS39, DYNLT3, CWC25, GALT, MBOAT7, ZBTB40, NTAN1, ZW10, SLC50A1, ZNF281, ACOT13, ATP6V1G2, SFXN3, DENND5B, CLCN7, SRR, TXNRD1, RNF31, NFRKB,
DAB2, IFT20, TLE6, DSTN, ULK1, MEAF6, PPP1R11, CUTA, CDYL, SLC25A1, CYP11A1, WASF1, NAPSA, PRSS53, NGFR, FTSJ3, ZDHHC7, DHCR24, ENPP4, FAM53C, WDR25, MICB, NUCB1, VWA5A, TRIT1,
TBX3, KIAA0319L, CCDC69, SRP54, MYLIP, UCP2, SMIM44, MACIR, EID1, CCL3L3, STN1, CUL7, RPS6KC1, MAGT1, CEMIP, RGL2, BSCL2, PITPNM1, PNPLA6, ZFP36, TMEM184C, MAPK8IP2, TSPY2, SPATA2, GRINA,
WASF3, NFKB2, CST2, H2AC6, GNA12, HSD3B2, PIGG, RANBP6, EFNA3, DMWD, COG5, PFKFB2, MAPRE3, ATP1B1, DDB1, LPCAT3, ATP6V0E2, TNRC6B, GCAT, SNRNP27, CCP110, SNAPC2, FOSB, COL1A1, LZTFL1,
KIF17, GNS, SFSWAP, PRAME, GPN3, NPTXR, PLEKHM2, ACO1, CDK19, DENND1C, MKNK1, CYBC1, ARMCX2, MYT1, AP3M2, RAB7A, CCPG1, ODF2, ARHGEF3, TSC1, COLGALT2, CEP72, MFF, ESS2, KPNA6,
TRIB2, AP1B1, SERPINA5, GCC2, PTTG1IP, CRBN, KLC1, CGRRF1, ACBD4, MAN1A1, PALM, CTIF, WDR47, CTSW, KATNB1, CLCN6, SNAP23, SPATA6, GTF2F1, MADD, MAPK8IP3, TBP, ZNF862, AREL1, RNF25,
ADGRB1, MMUT, LIG4, ZNF324, FARP2, RAB11FIP5, TRPS1, DZIP3, DGAT1, LYRM9, CTDP1, CHST12, NECAB3, SLC38A6, MGST3, RIOK3, EFHC1, PLCG2, CAMLG, TMEM45A, MAP2K2, ZNF446, MRNIP, TPST1, SLC25A20,
TRIM45, SMAD7, SPATA2L, ATP13A2, ELOVL5, HEXIM1, PMM1, ETNK2, DLX2, DOK7, CHCHD7, FASTKD5, KIAA0040, ESYT1, OLR1, SYF2, SLC35A3, LRRC42, RNF208, PLPP6, CEP85, POLR2J3, BPHL, MMP24OS, ANKS1A,
PNMA8A, LSR, BSDC1, FAM107A, ZNF79, TPCN1, ZDHHC3, HS6ST1, CDC37, PLXNB3, THEMIS2, MICALL2, NSMF, SOX4, TIMM10B, EIF4G3, ARHGAP4, ZDHHC11B, SAP25, RAB31, SALL2, KIF21B, ALX3, GNA11, KIF3A,
NCDN, RASA4, ECI2, TARS2, HECTD4, EBI3, PIGV, ALDH4A1, REEP1, HEATR6, SUGP1, PEG10, HOMER2, TBXAS1, ATP6V1A, MBTPS1, SPRING1, DCTN1, AGTPBP1, CNNM2, SFI1, CD55, AQP5, ALKBH1, KLHDC4,
AGAP1, PMP22, DOCK1, SPA17, AHDC1, PCBP3, MSRB1, AMHR2, MACO1, ZNF212, SHFL, TCEA2, MARCHF3, BPGM, MAPK8IP1, DNAAF11, MEA1, P4HA1, FAF1, SLC9A1, PHKB, MED8, RGPD1, MYO9B, MPPED1,
ZNF331, LRCH4, FNBP1L, PRR36, PLA2G6, ABCA2, MYL10, SLC31A1, SS18L1, HPCAL1, PHKA2, EDNRB, SURF1, KIF1A, CHGB, COLQ, EZR, TAOK2, CNTNAP1, CD37, PPP6R1, AXIN1, IRF3, ISYNA1, VEGFB,
PAOX, DYRK1B, COL9A2, ASCL3, MBD1, MTOR, GATM, ZCCHC14, SYNGR1, SBF1, PRKCZ, PEX19, SYNDIG1, HIPK1, KDSR, C1QTNF3, KCND1, QARS1, FBXL6, RECK, FKBP8, KCNQ1, MAP4, NUP133, LHPP,
IL11RA, STX12, ENGASE, SP8, GATA2, TSPYL4, SEMA6D, AP5Z1, AGO3, YPEL1, TUFM, BAIAP3, PDCD6, SARAF, MSX1, ABCD3, TAF1C, SNAP25, PPP1R2, TRAPPC9, RPS6KA2, PPT1, IDH1, TAX1BP1, OSBPL1A,
LOC112694756, LMBR1L, TKFC, SREBF1, OSBPL2, SCN1B, EIF2D, DLGAP3, PCSK1N, NME3, PIGH, ITFG1, MAPT, DHX57, WDR48, SNN, KLHL24, TMPRSS15, GPAA1, PPME1, CDKN2D, ZNF394, DUSP10, MCOLN3, LDHD

Decreased expression (1000):
SLC35F2, C1QBP, KRT14, CDC20, KIF11, KIF20A, UBE2C, FABP5, CCNB2, CCNB1, ASPM, CDK1, DERA, ADI1, MYC, ZWINT, CCNA2, KIF4A, S100A8, S100A6, SPAG7, MSRA, MAD2L1, TTK, STAP2,
PCBD1, CDC45, CDC25B, POLE2, FOXM1, DCK, KEAP1, HMMR, TOP2A, HMGB2, ELOVL6, AURKB, NSMAF, PRC1, AURKA, CKS1B, TCERG1, BIRC5, MYBL2, TUBB6, HJURP, CHEK1, DLGAP5, KIF14, TLCD3A,
PFN1, NUSAP1, ISOC1, SGK1, SORBS3, RRM2, FXN, FBXO5, DSG2, NDC80, CEBPD, LPGAT1, LMNB1, SQOR, PBK, PGM1, FGFBP1, MICALL1, SPC25, DNAJC9, FANCI, SUV39H1, RACGAP1, VBP1, SREK1,
MKI67, KIF15, DEPDC1, TRIP13, DDIT4, ESRP2, MRPL15, NFKBIA, PTTG1, SYPL1, HMGN2, GINS1, NUP85, C2CD5, GINS2, GAR1, LAD1, DCTD, MAK16, SMC4, CENPA, STMN1, MINDY1, CDK4, NFKB1,
H2AZ1, UQCR10, CEP55, RFX7, KIF18B, HSPD1, PYGL, TK1, IL1A, BASP1, ARHGEF5, ANP32B, FASN, TSPAN4, PMM2, ENOPH1, RAB25, MAPK13, PHF2, TRMT5, MGST2, DTL, CENPM, BORA, CTCF,
SCRN1, SMAGP, IRAK1, EXOSC8, NEIL3, SHCBP1, KIF23, HMGB1, ST6GALNAC2, PIMREG, ANXA1, TPX2, IMP4, TMPO, METTL1, RAD51AP1, TIMM9, CDCA8, CDCA3, TP53, IL1RN, HNRNPAB, ELAC2, DEK, IRX4,
VRK1, COA3, SNRPA, PSMB6, NCAPH, SINHCAF, PCLAF, BLCAP, NOP16, ECT2, CENPN, HNRNPM, ERCC6L, SPRY2, EPCAM, GTSE1, CLN6, ESRP1, FIRRM, BID, HNRNPA2B1, PSMB10, ST14, TROAP, SPINK5,
STAG2, NEK2, PPRC1, PLK4, GJB5, KRT5, MORC3, NUDT15, TMPRSS11E, HOXA10, CASP3, PDSS1, MBNL1, ALDH3A1, TP53I3, MCM3, YEATS4, IVL, GSTO1, CENPU, ITGAE, PUF60, PKP3, TMEM109, SNRPE,
SMNDC1, PSMC6, PCNA, MCM5, DTYMK, SENP6, KRT6A, S100A14, RPN1, CKS2, DBF4, RAN, POLR2I, STAT6, BNC1, H2AX, OIP5, PLSCR1, NETO2, RFC3, CRYBG1, PMF1-BGLAP, MELK, INPP4B, DNAJC5,
BARD1, TIMCC, NUP54, CDKN1B, PSRC1, HDGFL3, PLK1, SLC25A13, PARPBP, CTAGE8, NMI, CENPE, WDR43, CBR3, LBR, CCT5, LDHB, AIMP1, LOC128966597, KIF18A, TRIM22, FHL2, CDKN3, CTSL, ZCCHC10,
RAB38, POGK, KCTD9, SPRR1A, TMX1, SNRPA1, UCK2, TRMT11, MYO5C, MLLT11, NCAPG, UFC1, MPZL2, POLA2, GPR87, SPRR1B, PRDX4, MCM7, NDUFB2, PALB2, CNDP2, POMK, TSEN2, RYR1, ACOD1,
SKA1, TGM1, HNRNPA3, MZT2B, URGCP, MZT2A, ST20-MTHFS, FERMT1, RBMX, BAZ1A, MRPL24, MCM10, YARS2, FEN1, EIF6, THUMPD2, DNMT1, ATF5, SPAG5, DCAF17, LANCL2, UPP1, FOSL1, MCRS1, CSTA,
FXYD3, GINS3, BUB1B, NCAPG2, PCF11, ARTN, LSM5, APOBEC3A_B, TMSB15C, RRAS2, TIMM13, BDH1, XPO7, ANXA2, CRCT1, AIMP2, NRIP1, ARHGAP11A, DSG3, TACC3, IGFBP6, MRPL58, PLEKHJ1, CKAP2, SRSF3,
HNRNPH3, BMAL2, EIF5, YKT6, ATIC, PTPN20, MCMBP, TEAD4, ETFB, XPO1, ANAPC1, MGMT, RCN1, S100A10, SESN1, COL17A1, PSMA1, ELP5, HOXA10-HOXA9, ABCE1, SYNCRIP, CHEK2, NAT10, TPBG, PUS1,
PFAS, ARMCX5, WEE1, PTPN9, CDCA4, EOGT, IL4R, DDX39A, TIPIN, MCM9, SPDL1, MRPL12, TSKU, SLC35D2, KRT13, RNPEP, MRPL11, SERPINB13, JADE2, ANXA3, FOXE1, PPP1R14B, SLC27A3, POLK, NNT,
ERO1A, SMPD4, LOC102724594, BUB1, GTF3A, SRSF2, CCDC59, MYH2, PRCC, RHCG, CTDNEP1, PHF11, DSC3, FUT3, MRPL23, OXCT1, MPDU1, HMGN1, ARHGDIB, CMAS, MTPAP, USP3, COX6A2, NEK3, LRRC41,
KANK1, HMGB3, CCL19, RGS2, LSM6, MRPL9, MTHFD1, HMGA2, LSM7, GPN1, SNRPG, TWF1, TTC19, MMP14, RBX1, PSMA3, PPP4R1, ADH5, NT5E, CLDN1, PTK6, KRT18, E2F8, IGFBP7, SRSF7,
AKR1D1, MRPS7, HSPA8, LY6D, ERH, NUCKS1, SEPHS1, CCDC88C, NDUFAF4, PRRG4, ARHGAP15, TJP2, PTGES3, TM9SF3, REEP4, TACC2, VRK2, PTPN3, TUBGCP3, PLBD1, SETD1B, MRPL3, CSE1L, RAB27B, NIT2,
STX17, PRKX, BRCA1, HSPE1, SRSF4, PSMB8, UGT2B10, ANP32E, RFWD3, CDT1, PGAM4, POLR3E, RAB27A, GTPBP6, PAXIP1, AVEN, EVPL, KLK5, G3BP1, RAD51, SH2D4A, BCHE, FAM111A, GTPBP8, ZBED5,
CCNC, CYREN, PPP2R2A, PTMA, ASAP2, PRR15L, MMADHC, PSMC3, DUT, TMEM243, GALNT12, CAPN2, PTPRZ1, CD58, GNA15, PPIB, SPRR3, CNOT9, SERPINB2, XPO4, DPH2, NOL8, GMFB, SNRNP40, NDUFA9,
DKC1, LAMB1, SVIL, AGPAT5, GABPB1, APOLD1, SUCLG2, DUSP11, ZNF33B, TNNI2, CENPF, BCAP29, CLCA2, PUM3, PSMD14, RBM39, MYL2, IFI16, MANEA, OVOL2, INAVA, EFHD2, PPP3CC, MRTO4, MCM6,
P2RY14, RIOX2, RPS6KA4, TYMS, MSN, DHFR, PAICS, ZDHHC13, SRC, SLC5A6, ELOF1, DDX56, WDHD1, NUDT1, HELLS, ADPGK, ADH1C, HAUS7, LY6E, EWSR1, ERAP2, RAB33B, SNCA, ACOT9, HMBS,
ACOT2, PSMA4, APOBEC3C, CCNJ, CDX1, TNNT2, ATAD2B, CYCS, AHSA1, MAP4K4, DNAJC2, MAPKAPK5, REV1, SP3, VDAC1, SFRP1, TFCP2L1, WTAP, WDR74, HLA-DRB4, NOL11, CLDN7, RBL1, BANF1, PRPF38B,
NIPAL2, KLK13, LSM3, CTPS2, NMU, HIPK3, CAPZA1, INPP1, ANXA8L1, CDK6, VWF, NAA16, COPS3, ZC3H4, FZD6, GGH, UCHL5, TRA2B, DCPS, APIP, ALG5, IL1R2, PROSER1, WDR12, KLK10,
TRIB3, LARP7, TGM3, TLK1, MANSC1, TIMELESS, TPM3, TEX10, MYOT, CUL5, CDC25C, MIS18BP1, PLOD3, ANK3, COL4A6, CBLL1, TMPRSS11D, SLC25A2, KRT6B, DUOX1, HOXA2, MIS18A, BLOC1S1, STK26, SMYD2,
MYH6, RRP7A, SLC37A1, HSPB1, ZBED2, EPHA2, DPP3, CD1D, LINS1, PLP2, LOC124907012, CSRP3, FNBP4, CD81, DNA2, PA2G4, CTSC, ECM1, SLC25A46, RGS5, RBM7, AMMECR1, S100A2, HNRNPA1, XIAP,
ARL2BP, DHRS7, CUL1, CCL15, RABGGTA, PGAM2, BAZ2B, ERBB2, NSD2, THOC7, PPIF, SETMAR, PTBP1, MRPS35, KLF5, TIMM8B, MRPS16, RAD23B, HOXA1, HERC6, SOAT2, KRT4, NHP2, TRDN, MYO19,
GSAP, SOX15, TFDP1, EXO1, IL18, CETN3, TMA16, ZNF587B, DZIP1, GABRP, PLXNA2, TUBGCP5, PRMT3, CNTRL, FADD, PPP1R8, SLC16A1, C1GALT1C1, GPA33, TAX1BP3, TOR3A, NDUFS3, PPA1, BAG3, RRM1,
TMEM131L, MCTS1, GLOD4, REXO2, TSPAN6, GEMIN4, TXNDC15, VPREB1, RXYLT1, KPNA2, DDX28, FASTKD2, EXPH5, HPRT1, DARS1, SH3TC1, NANOG, VANGL1, CNBP, PSMA2, OTUD4, MACROH2A2, MAT2B, NCAPD2, SMN2,
EIF4E, ZFX, FBXO7, CRNN, HSPH1, MTHFD2L, TSPAN14, PMS1, ITPA, HDAC2, CBX5, POLE3, TLR3, ELMO3, PTS, ZWILCH, KBTBD2, UGGT1, ABCA12, CCT4, ICOS, ADAMTS3, HNRNPD, SULT1E1, REEP5,
MAIP1, RBPMS, ZMYND11, CCT3, KIFC1, NME1, TCHH, CD44, PROCR, SMPX, UBQLN2, CENPC, SNRPF, ACTN1, NPM1, CELF2, CBFB, INTS14, STARD13, IFRD2, MYH7, CHTOP, CNIH4, IFITM3, CDK2AP1,
S100A12, GRID1, LYZ, FAM216A, PRDM13, SRMS, CCDC91, LOC100652777, ESPL1, MRPL35, MYL1, FAT2, MATR3, YAF2, FHIP2B, APEX1, MTMR1, CCND1, UBE2D3, MRPL19, IL22RA1, FRK, MAGEA10, RIOX1, ANXA7,
AEN, PDLIM2, SLURP1, ZFP30, ORC6, ITK, CENPX, MRPS2, P2RY1, HLF, GDF3, TRIM58, FJX1, RBM10, TNIP3, HNRNPK, GUCY1A1, ENOX2, HNRNPDL, CNKSR1, GOLT1B, IARS1, MAPK1IP1L, MARCHF7, ATAD2,
MBL2, POLR1F, EIF4A1, DENND1A, ANP32A, ADGRA3, CA3, VPREB3, SMC5, RCC1, CASP4, SPPL2A, TGIF1, CASP1, TCEAL4, DKK1, CALML5, PTBP3, SF3B3, PSMC1, YJU2, SCYL3, WDR77, CRYZ, RBMS1,
GUF1, COX10, L1TD1, PLEK2, SLC25A15, SLC27A2, DECR1, ASF1B, FBXW4, LYRM1, EHF, PUDP, BNC2, ATG3, SPRR2B, NUBP2, LRRC19, TBC1D2, AP1M2, PLEKHA6, B4GAT1, SELENOT, GRHL2, CAND1, USPL1,
AK6, CISD1, NUP42, PYCARD, TMOD3, DAZAP1, ILKAP, UMPS, POLD1, EIF3B, CCND2, DNMT3L, MX2, COL4A5, EMC9, GPR88, RAD54B, GALNT14, ANKRD10, FNTA, DENND1B, DDX43, EREG, ARHGEF2, SIAH2,
MCM4, NDC1, GYS2, NXT1, NF2, ARPP19, TXNDC9, SYNPO2L, EHHADH, KMT5B, SNRPD3, TNNC2, TNKS2, DNAJB14, QTRT1, RRS1, UCHL3, ZFAND1, POLD3, POU5F1, PRR11, ANKRD2, MTG1, MFHAS1, FKBP11,
TAF15, LRRC31, CKM, PON2, EFEMP1, CCNF, BCL2L14, CEBPG, ENTPD6, CLPX, PFDN2, SLC2A9, VAV3, SSB, HINT1, KAT5, IFNGR2, UIMC1, SERPINH1, PUS7, GABPA, NUP37, KRT15, FOXA2, ESD,
MAPK6, SLC3A2, RGS20, CDC42SE1, PHC2, GMNN, HIRIP3, COQ2, CASP8, ECHDC1, CASD1, PRMT1, PDCD10, RANGRF, DCTPP1, TRAF3IP2, HADH, SNX5, LIN28A, SPARCL1, NUP205, SMAD3, ZNF146, PES1, ADCY8,
MCCC2, CCNT2, PSMG1, COL4A1, KLHL41, RIPPLY3, PLS3, TCOF1, CYP7A1, SPINT1, IL36G, HOXB9, DNM1L, ART3, SRSF10, CHD9, WDR82, ELF4, ZNF107, MCTP2, TRIM5, VAMP8, SLC39A1, CAVIN2, CCT2
